Gene set: CPC014 PC3 24H-s1122-10.0
Species: Homo sapiens
Database: Enrichr library LINCS L1000 Chem Pert
Set type: genes differentially expressed after treatment with a drug or compound
Resource: https://clue.io/

Up-regulated or higher (172):
OCEL1, PARD3, TM9SF1, ID4, CALU, WFDC8, CLCNKB, DYNC1LI2, NSUN6, SPICE1, TMEM97, ENPP1, LY75, PLXNB2, OGFRL1, IFNGR1, EHD2, PTPRC, CUL9, LOX, PDPK1, PRCP, WNT7A, ITGB3, DMWD,
RBM42, KAT8, NPR2, ATXN1, ITGA2B, DRD1, ITGB5, PPP6R1, CASP1, PRDM5, NAV2, LIMCH1, PATJ, LOC100507619, C11orf71, NOX4, NR3C2, IL12A, COPS7B, COPS8, TDRD3, PIP4K2A, LDLRAP1, KERA, NR2E3,
NR3C1, OSBPL7, NPM3, APOE, HUNK, TCF21, CTBP2, KRT19P2, MAB21L1, TRIM13, NR4A2, ITGBL1, TCF3, PPFIBP2, PIGF, PRDM9, PPP1CA, SHTN1, LMO4, COX7C, PIP, NASP, PPIA, LSM14A, UBE2C,
NR4A1, HTR5A, NPAS1, BCL7C, MAP4K5, ADRA2A, PVALB, FERMT2, P2RY2, HUS1, COCH, TANC2, TADA3, TAF4, CD4, BBIP1, LHFPL6, MAP4K1, NRXN3, UBAP2L, SIGLEC8, GRK6, ZKSCAN4, SEC63, SRCAP,
PVR, RENBP, GSAP, ACKR4, POU3F2, MGRN1, CCND2, ICE1, ADRA2B, KDM4A, MARS1, IL17RC, IL22RA1, TM4SF1, NEU2, QKI, LAMP2, RARB, NR2F6, FBXL12, SYNRG, LOXL2, NUDT18, KIF18B, CYP2W1,
ST3GAL6, NPY, TALDO1, PTMA, KIF22, INO80B, NRP1, NPM1, PRPH, CCDC59, CYP51A1, HSPA1L, DPT, ADAMTS8, NPAS2, PRAMEF11, OPTN, ADH5, GRM5, PAX8, IFNW1, PRR14, CPA2, NPBWR2, IFT81,
TCF12, DTX2, PRPSAP2, TP53AIP1, RTN3, IDUA, CYP1A2, PMPCA, TCP11L1, ITPR1, ZNF148, CDC14A, EPS15, RNF34, SYTL2, ATOSB, ITIH4, WSB1, AK2, XK, IRX4, DCAF11

Down-regulated or lower (154):
ABCG4, ABHD2, ACACB, ACTB, ACTN4, ADAMTS2, ADAMTS7, ADAMTS9, ADCY10, ADGRB3, ADM, AFM, AGBL2, AHNAK, AIM2, AKR1C1, ALAD, AMT, AMZ2, ANKRD36BP2, AP3S2, APBB2, APOO, AQP1, ARF4,
ARHGAP25, ARID4B, ARIH2, ARL3, ARPC2, ARPP19, ASB1, ASXL2, ATP6V1D, ATPAF2, ATXN7L1, AURKA, B3GALT1, BBS4, BECN1, BGN, BID, BMP7, BNC2, BTC, C2CD2, C9, CALML5, CALR, CARD10,
CASP3, CCHCR1, CCL18, CCL19, CCR9, CCT3, CD84, CD86, CDKL5, CDON, CENPM, CEP135, CEP83, CES3, CFLAR, CHD9, CHIC2, CNOT4, CNTNAP1, COASY, COG7, COPB2, COQ8B, CPNE6, CREB3L1,
CROCC, CRYZL1, DAXX, DDOST, DEGS1, DENR, DHRS2, DICER1, DNASE1L1, DSG2, DUSP3, E2F4, EBAG9, EED, EIF2B3, EIF4E2, ELF5, EML3, ESRRA, ESS2, ETFA, ETS2, EVA1B, FAM13A, FBXL6,
FBXO11, FBXO46, FBXW4P1, FERMT2, FGFR2, FN1, FOXG1, GALNT2, GFI1B, GIP, GNPDA1, GRK3, GRN, GYPA, HCN2, HEBP1, HEG1, HIKESHI, HLA-B, HLF, HLTF, HNRNPH2, HOXA11, IFNA2, ILK,
KIAA0753, KLHL21, LINC00574, LYRM1, METRN, MYL9, NIPSNAP1, OARD1, OXCT1, PLS1, PRR7, PSME2, QTMAN, RAB11B, SATB1, SCP2, SH3BP5, SOCS2, SPX, STAT5B, TBP, TMCO1, TPM1, TSPAN6, VGLL4,
YJU2, ZC2HC1C, ZNF586, ZNF862
